DUSP7
Homo sapiens, Harmonizome dataset LINCS L1000 CMAP CRISPR Knockout Consensus Signatures

dual specificity phosphatase 7. Dual-specificity phosphatases (DUSPs) constitute a large heterogeneous subgroup of the type I cysteine-based protein-tyrosine phosphatase superfamily. DUSPs are characterized by their ability to dephosphorylate both tyrosine and serine/threonine residues. DUSP7 belongs to a class of DUSPs, designated MKPs, that dephosphorylate MAPK (mitogen-activated protein kinase) proteins ERK (see MIM 601795), JNK (see MIM 601158), and p38 (see MIM 600289) with specificity distinct from that of individual MKP proteins. MKPs contain a highly conserved C-terminal catalytic domain and an N-terminal Cdc25 (see MIM 116947)-like (CH2) domain. MAPK activation cascades mediate various physiologic processes, including cellular proliferation, apoptosis, differentiation, and stress responses (summary by Patterson et al., 2009 [PubMed 19228121]).[supplied by OMIM, Dec 2009] (NCBI Entrez Gene Database, 1849)

Link: https://ncbi.nlm.nih.gov/gene/1849
Set type: gene perturbation
Association: gene-gene associations by differential expression of gene A following perturbation of gene B
Measurement: gene expression by L1000 assay

Increased expression (249):
KRT13, ADM, S100A7, S100A9, ANXA1, KRT6A, SPRR3, RPS4Y1, PI3, SSBP2, MAGEA3, EIF1AY, CD59, FXYD3, CSTA, TARBP1, KRT17, PRAME, LTF, SLPI, EIF5, HSPB1, GJA1, IKBKE, FABP7,
NTS, SPRR1B, KRT5, SERPINB2, S100A8, PSMD10, CNN2, TNFSF10, TAGLN2, S100A2, APOBEC3B, KRT15, HILPDA, KDM5D, TMEM14A, CEMIP, KYNU, COG7, SPRR1A, DNAJA3, ATF3, EIF5A, SELL, TRIM16, CD69,
AK4, ERAP2, KRT6B, AUTS2, TPM4, GRAMD2B, SCEL, DHRS3, RCAN1, HEY1, SLC2A1, PITX1, PSMB8, DRC9, BLVRB, TACSTD2, ADGRE1, DSG3, GBP1, TRMT2B, KCNN4, ALCAM, RHOH, BEX3, BTN3A1,
LYPD3, GRIA2, ABLIM1, MYO1C, KRT16, CARMIL1, ARPC5, MRPL40, PEA15, SERPINB5, VSNL1, HMGCS2, AKR1B10, PRKCQ, MXI1, LY6D, EIF3I, MAT2B, DEPP1, WNT5A, CASP2, CXCL8, PAICS, CNTN1, ETHE1,
IL1RN, TM4SF1, PLIN3, TNFSF4, GYPC, SERPINB3, EREG, PTPRZ1, TNC, NQO1, TRAF1, BCL11A, EHBP1, SPRR2B, JPT2, LGALS13, SLC16A1, SCD5, SERPINE2, PMP2, WDR1, PADI2, GPRC5A, MAFF, MYBPC1,
CD58, RSL1D1, MYOF, JUNB, AQP4, PAK1, SET, GPR37, RFC2, TNFRSF12A, GM2A, CLNS1A, SLC22A4, TMED3, CA2, NMD3, MAL, NDC1, ACP6, NFIL3, PPID, RAD23B, GSTO1, PDE4B, RELB,
EYA2, SLC15A2, LMBRD1, CHI3L2, GBP2, SERPINB1, GALNT12, OPHN1, CCNA2, ARFIP2, CLCA2, PLP1, PRKCH, HCP5, TUBB2A, IRF6, STOM, NUP37, HSPD1, RPP40, FOS, COG5, BAALC, FLOT1, EPHA1,
REEP5, MRPS18B, NIPSNAP1, NAB1, RND3, NEK7, SRD5A1, LITAF, P3H2, KRT81, MSX1, FOLR1, HAUS4, TSC22D1, ADPRM, COMMD10, PAQR6, ATP2B4, CHMP5, PIGB, TRAF3IP2, PRKAG1, CD164, GABRP, TIMM22,
IL2RG, ELAVL1, ATG5, EAF2, ATP5F1C, NPR3, ISG20, TMPRSS4, SERPINB8, PHACTR4, GLTP, CST7, COMT, OXSM, FMO4, RHCG, B3GNT2, TRIM29, MICA, ADA, SNX11, POLB, CCNB1IP1, SSR3, NEBL,
FOSL1, DDX3Y, CHP1, SLC2A5, MED6, LSM1, MTCL1, SPINK5, PADI3, PSMB9, NCOA4, KCNJ2, CYB5A, ME2, CTNNB1, MS4A1, EMP1, OXTR, ID1, GDI2, TOX, RNF14, TYR, ACOT13

Decreased expression (249):
APOD, MGP, DEGS1, G0S2, CXCL14, SCUBE2, SMC1A, ADGRF5, PLAAT3, ADGRG2, ARHGAP29, TTC39A, LAMP5, ASPN, ADCY9, GNA11, SERPINF1, SPINK1, XIC, WT1, HOXC6, LPCAT1, SLC24A3, IGF1, DPYSL2,
KCTD12, OLFM4, RNASE1, CPE, DPT, COMP, PLN, PDGFRL, PTGIS, MXRA5, COL14A1, MYH11, NFATC3, ZNF423, PDE10A, SCG5, CD93, ZFPM2, DDX3X, DCLK1, COL6A2, ADO, MFAP4, MAFB, OGN,
CILP, RAI2, ENPP1, FABP4, SLIT2, FRZB, RAMP1, THBS4, TNS1, ADIRF, IGFBP5, SLC38A1, RNPS1, PCP4, BCHE, BGN, USP22, SLC20A1, BRD4, SPRED2, NCAM1, TRIM8, TYROBP, SPON2, COL16A1,
CHN2, PPP3CA, EDNRA, CHRDL1, LY6E, CRISPLD2, NBPF10, DDAH1, XPO7, GATA6, PLLP, COL15A1, AOC3, SMAD7, DCN, DPP4, QPCT, ESR1, AMOTL2, RAPSN, NFIB, LAMB1, SETBP1, BAD, AKAP8,
ABHD2, HIP1R, TSPYL5, PEG10, MX1, AHR, FGFR1, SFRP4, STK39, RAP1GAP2, C2CD5, NOTCH2NLA, NVL, WASL, MDK, MMP2, ANKRD11, LPAR2, ASRGL1, TOX3, ISYNA1, LTBP4, THBS1, C14orf132, DES,
ELAC2, AEBP1, ITIH5, RGS5, LGR4, JMJD1C, PROM1, ISLR, DDX39A, PUDP, MYBL1, CALCA, CTSK, ZBTB18, GREB1, ARMCX1, NPY1R, TGFBR3, PDZRN3, MICAL1, WDTC1, DCX, ANPEP, OSR2, CHD4,
FBLN2, CD36, FXYD6, ARHGEF40, REG3A, TFF1, HS3ST2, FILIP1L, PLAAT4, NINL, ANGPTL2, ANK2, ATP6V0D1, GPR17, SPARCL1, NELL1, ZBTB7A, STK25, GULP1, PDGFRA, SST, RAPGEF5, FLNC, KIF1A, REC8,
NPTX2, ATF5, HMGB3, MATN2, CDC42EP3, IFI27, RTN3, GOLGA8H, C7, LAMP1, PRRC2C, IL1R1, LYZ, PLA2G2A, DKFZP586I1420, LTBP2, TPPP3, CDH11, TPSAB1, REG1A, CLEC3B, CACNA2D2, CTBP2, KDM6A, CD209,
SMARCC2, DNAJC12, PRKAR1A, C2, GPNMB, PDE2A, TBC1D9, IRS1, CCND2, HSPB8, CASP10, CALHM2, GAS6, ZBTB20, LSM5, OSBPL8, PKP2, HS2ST1, MYRF, FBXO21, MEOX1, DYNLL1, TXLNA, FASN, JUND,
REG1B, NOTCH1, SLC4A2, ZZEF1, UCP2, PSD3, AOX1, MFAP5, SKIC2, NBEA, CFD, NECTIN3, GNAS, TMSB15A, STK26, ACAT1, RET, EFHD1, EPB41L3, SMTN, PDLIM3, SUGP2, NAA40, NACAD
